Gene list: Clonally-Derived Icc Progenitor Lines GSE60853 1
Species: Mus musculus
Database: Enrichr library RNAseq Automatic GEO Signatures Mouse
Study: GSE60853
Set type: genes differentially expressed between conditions of a GEO RNA-seq study

Up-regulated or higher (250):
Gm16425, Svep1, Ssh2, Pttg1, Dennd1b, Tgtp2, Kctd19, Syt13, Rnpep, B3glct, Ccn5, Gm3555, Peli2, Ppihl, Pcolce2, Fggy, Gm15772, Il17ra, P4ha3, Gm16380, Mageh1, Lhx2, Stmn4, Hoxd8, Nsg1,
Cxcl5, Acot1, Gm8730, Gm4875, Dmxl2, Scn1b, Scara3, Parp14, Gnb4, Mylip, Gpc1, Tbc1d9, Spin2c, Rtp4, A930018M24Rik, Lcn2, Mtmr1, Rps26-ps1, Cadm1, Zfp775, Scap, Nap1l3, Gm2042, 2510009E07Rik, C1rb,
Ang2, Gm3375, Rpl3-ps1, Auts2, Gimap9, Casp1, Gm44580, Ptprk, Gm10182, Gnao1, P2ry14, Dennd2a, Kpna2rt, Oas1a, Col12a1, Rtl8a, Sohlh2, Hip1r, Pianp, Uty, Lilra6, Gm15459, Flt1, Adamtsl3, Zfp629,
Tmed8, Nin, Aldh5a1, Gm5909, Hsd11b1, Sema4f, Elovl4, Xaf1, Oas1g, Gm14026, Col7a1, Mgat5, Gbp3, Chst2, Onecut2, Hoxa9, Rgs17, Glul, Gm14292, Lynx1, Acaa1b, Lamb3, Gm3189, Capza1-ps1, Npr2,
Serpinf1, Cyp2j6, Gm16439, Repin1, Zfp182, Pcbp3, GM14548, Ets2, Dcbld1, Shox2, Ntn1, Fmnl3, Rtn4r, Ltbp1, Nudt4, Podnl1, Zfp704, Gm9625, Lrfn3, Ugcg, Ranbp17, Jam3, Plcg2, Elmo1, Clec11a,
Nphp4, Apol9a, Mmp9, Lgals3bp, Macroh2a3, Hoxc13, Lrrc75b, Dpt, Baz1b, Rapgef4, Ctxnd1, Rpl15-ps2, H2-Q7, Hoxc4, Gm7809, Hoxb13, H2-D1, Gm3636, Slc37a2, Gvin1, Itga11, Pdgfrb, Postn, Lrrc15, Ddx3y,
Gm5292, Trp53, Cd109, Tspan11, Gm8494, Slc1a3, Eif1ad6, Abtb3, Eif4e3, Bmerb1, Tnnt2, Enah, Col4a6, Rab3il1, Jag2, Tnfrsf14, Pira2, Uap1l1, Fat4, Hoxc6, Fbxl2, Gm3650, Ntrk3, Faxc, Ankrd1,
Gm15923, Hmgn2-ps, Spn, Tlr5, Klhl23, Cmpk2, Synm, Peg12, Hdgfl3, Plekhg4, Tma7-ps, H2-Q4, 9930111J21Rik1, Apln, Pdgfd, Dnph1, Hoxd4, Cand2, Fzd7, H2-Q6, Sytl2, Clcn5, Ush1g, Hoxb9, Ppm1e,
Gm13123, Diras2, Abi3bp, Panx1, Atxn7l1, Gm13285, Gabre, Ppp1r26, Gm4353, Scly, Oasl2, Kdm5d, Psmb8, Cfap69, Fmo1, Pde8a, Rtraf-ps, Cacng7, Eif2s3y, Thsd7a, Ly6e, Scml2, Mrpl27-ps, Cbx7, Ank3,
Pygo1, Nos2, Rsad2, Mndal, Nos1, Tsn, Adh7, Gm3468, Ocrl, Rpl15-ps6, Rtl8b, Rps3a3, Dchs2, Gm7902, Chst10, Eif1ad10, Six4, Gm6685, Hcn2, Slfn9, Slc12a5, Ehd3, Tnn, Rragb, Igsf10

Down-regulated or lower (250):
Gria4, Tinagl1, Arhgdib, Fam180a, Pcsk6, Mrgprf, Ptprd, Spp1, Grk5, Syde2, Chac1, Gabra4, Man1a, Aldh1l1, Dync1i1, Stk26, Kank4, Cdh6, Cemip, Gpr39, Baiap2l1, Nherf2, Srgap3, Gale, Tmem108,
Ddr1, Adam9, Ano3, Dock8, Ccnd3, Tfpi, Mt2, Wnt5a, Flt4, Tagln, Rasal2, Zcchc3, AC152063.15, Arvcf, Txnip, Krt8, Tspan15, Il33, Vnn1, RP24-560O24.2, Eif4g3, Igfbp6, Gabarapl1, Nod1, Icam1,
Ptgs1, Tgm2, Tmem45a, Igfbp4, Crb2, Spta1, Pcnx2, Cd82, Dmpk, Gm10359, Ninj1, Ptgis, Fzd8, Col16a1, Gabra1, Sh3rf3, Clmn, Il16, Sorcs1, Sec16b, Chn2, Bmp2, Tpm2, Perp, Ccnd2,
Map3k5, Ak5, Gas1, Dusp1, Dkk3, Pard6b, As3mt, Papss2, Trim44, Lrtm2, Ugt1a7c, Gnpda2, Cnn1, Zfp608, Col4a4, Upk3b, Igfbp7, Smpd3, Gm12671, GM20425, Adamts14, Fbn2, Sulf1, Vegfa, Rasgrp3,
Serpinb9, Hmgcll1, Bok, Lbh, Msrb2, Nbea, Lrp2, Dpysl5, Get1, Ptprj, Dclk3, Peg3, Fgf2, Slc9a2, Efnb1, Col1a2, Sema3d, Bdh1, Etl4, Cygb, Gnai1, Serpinb6b, Pck2, Wt1, B4galt4,
Wnt5b, Piezo2, Bmpr1b, Slc52a3, Frmd4b, Nherf1, Krt14, Igdcc4, Itga1, Cdkn1a, Gm2a, Rbpms, Meis2, Gprc5a, Cthrc1, Csf1, Cpz, Aif1l, Rps4l, Ahcy, Map2, Celsr1, Il10rb, Gsn, Xk,
Gadd45a, Camk1, Gpc4, Armcx4, Gpm6a, Gata6, Cldn15, Gapdh, Pcdhgb2, Mical1, Fam13c, Ehd1, Palmd, Cdh3, Cacna2d1, Msln, Adam23, Plagl1, Hoxa5, Uchl1, C1ra, Nynrin, Arhgap32, Prkd1, Npnt,
Kcnab1, Pcdhga11, Epha3, Grb10, Nol3, Dtna, Sh3tc2, Arl5a, Radx, Scube3, Spon2, Cav1, Celf2, Mmp16, Crim1, Hspb8, Slc1a4, Emb, Upk1b, Vcan, Hs6st2, Trim35, Acp5, Chrd, Slc24a3,
Cd55b, Cpe, Podxl, Evpl, Igf2, Bcam, Ppp2r5b, Aldh1a1, Oplah, Cobll1, Rasgrf2, Mst1r, Kank1, Cryab, Zfp286, Rspo1, G6pc3, Col8a1, Zfp579, Lmbr1, Tubb2b, Nid1, Thsd4, Wnt11, Rapgef3,
Lrrn4, Slc22a23, Ptprn, Nlrx1, Fras1, Fgd3, Camk4, Tenm3, Fbln5, Sema3c, Cyb5a, Mtss1, Sox11, Sh3tc1, Slc48a1, Gpc6, Pcdhga10, Pkhd1l1, Satb1, Pde3b, Aldh7a1, Smim1, Slc17a9, Ezr, Lama5
